# CPC003 VCAP 6H-sulpiride-10.0

Organism: Homo sapiens
Source: Enrichr library LINCS L1000 Chem Pert
Set type: genes differentially expressed after treatment with a drug or compound
Resource: https://clue.io/

Up-regulated or higher (13):
ADCY1 APOF ARHGAP19 COPZ2 DKFZP434A062 DTNA ESR1 HAVCR1 HEY1 ITGA6 PIGF PNLIPRP2 PRPF18

Down-regulated or lower (15):
AMIGO2, APOC4, APOD, ASGR2, BLCAP, BRCA2, CDK10, CLEC1B, DPYD, ECEL1, NTRK2, RAB27A, SGCB, TRPM3, TSPAN6
